Tolmetin_NCI-H2347
Homo sapiens, Harmonizome dataset Tahoe Therapeutics Tahoe 100M Perturbation Atlas

Tolmetin perturbation in NCI-H2347 cell line (Tahoe Therapeutics)

Set type: drug perturbation
Association: gene-drug perturbation associations by differential expression of gene following drug perturbation
Measurement: gene expression by RNA-seq

Increased expression (100):
MYH9, HSP90AB1, HSP90B1, PABPC1, MSN, TMSB4X, PTMA, DSPP, LAMC2, HNRNPA1, CTNNB1, PPP1R15A, YWHAZ, NPM1, ASPH, HNRNPA2B1, PGK1, RPL3, HMGB2, EIF1, HSPA8, TPM3, HSP90AA1, CALR, PLEC,
RPS3, ERO1A, TPI1, RNF145, MYL6, FXR1, RPS2, MAP4K5, CALM2, TSC22D2, BNIP3L, PDIA6, HNRNPH1, TACSTD2, EEF2, NUP58, TOP2A, BHLHE40, HNRNPU, RAD23B, RPS12, EEF1G, PCBP2, MIER1, APLP2,
DYRK1A, ENO1, RPL23, TNIP1, ELF3, ITGB1, SPTBN1, RBPJ, HNRNPDL, PKM, HDGF, G0S2, EEF1A1, CCNL1, SET, HSPD1, LAMB3, NAMPT, KDM3A, APP, UBA6, GPX4, FAM13A, USP3, NCKAP1,
RPSA, DNAJC5, ADAM9, SRRM2, GRB10, YWHAE, EIF4G2, PAPOLA, RPS6, KRT18, EZR, RIOK3, TFG, RSRC2, H1-4, HUWE1, CCNG2, B2M, IRF6, ATP13A3, PNN, FNDC3B, GARS1, RPL12, ANXA1

Decreased expression (100):
GAPDH ITGA2 EFNA5 SAMD4A EXT1 ACTG1 ZSWIM6 LMO7 NDRG1 HSPA5 LIMCH1 FN1 RAB7A TPT1 TM4SF1 GBE1 TMEM165 FBXO34 SEC31A AP3B1 CD55 FNIP1 PLSCR1 CEP350 ERBIN
ANXA2 MYO1E PALLD ARIH1 RRBP1 PARP14 CDCP1 ZBTB20 OSMR GOLGA4 RALGPS2 ATXN1 FBXO32 ARID4B LPP SMURF1 ZC3HAV1 PATJ RAB11FIP1 RPL35A KMT2C RNF19A VCL UBE2H BLZF1
ATP11A RPS24 CCND1 MAP3K9 PTBP3 BASP1 RAB1A ABL2 FGD4 PDLIM5 CASK CTNND1 SMURF2 AFF1 IGFBP3 CENPE ALCAM OGA NUMB MAP4 SEMA3A ARHGAP5 FBXL2 SCFD1 UBAP1
TRIO TMEM263 ELL2 CAB39 LOXL2 TPM4 PPP2R3A NEDD4L SEC22A JARID2 MCTP2 AFF4 ANTXR2 KDM2A RPL30 EGR1 NF1 GOLGB1 RASAL2 CTSD TANC2 HLA-E HLA-B RPL38 DLG1
